Organism: Mus musculus
Source: Enrichr library Gene Perturbations from GEO
Set type: genes differentially expressed after knockdown, knockout, mutation or overexpression of the named gene
Resource: http://www.ncbi.nlm.nih.gov/geo/

Up-regulated or higher (351):
Retreg1, Mtch2, Clic4, Gpr12, Btg1, Cd14, Rnf11, Psmg3, Hmgn1, Aco2, Scgb1b2, St6galnac1, Stx7, Bri3, Cidea, Klf10, Cxcl1, Rpl3, Tsc22d1, Inpp5j, Or13j1, Zfp36, Cst3, Arl1, Psat1,
Ddah2, Pcbp2, Ywhab, 4833439L19Rik, Ighm, Tmsb10, Bcl10, Scgb1b27, Sf3b6, Hmgn2-ps1, Sun2, Cebpd, Herpud1, Junb, Edem2, Rps11, Klk1b26, Vegfa, Actr3, Klk1b1, Bbln, 2410002F23Rik, LOC381765, Atp6v1e1, Slc7a5,
Sec61g, Nfkbia, Ywhag, Tspo, Inpp4a, Sumo1, Tfcp2l1, Rtn3, Ptma, Mylk, A630038E17Rik, Ei24, Asns, Tkt, Klk1b4, Tnip1, Bglap3, Cnpy2, Hnrnpl, Eif1, Egfbp2, Zfp36l1, D17H6S56E-5, Rab5a, Ptp4a1,
G0s2, Gstz1, Prkcd, Septin7, Ctnnd1, Srp9, Mcrip1, Rgcc, Ppp2r1a, Ube2l3, Pnpla2, Myl12a, Ppp2r5c, Azin1, Hadh, Cox7c, Tpt1, Rae1, Nfe2l2, Tmod3, Klk1b8, Plet1, Ppp1r15b, Bloc1s1, Tmem259,
Psma3, Cish, S100a1, Socs2, Bcl3, Rnf19b, Sdhaf1, Trim11, Arl2bp, Irf1, BC094435, Serpinb6a, Uso1, Nr1d2, Cpt1a, Ivns1abp, Trib3, Ptp4a2, Fbxo6, Acta2, Atp5c1-ps, Ccdc12, Atp5f1a, Npc2, Ly6a,
Psma6, Csrp1, Acaa2, Itm2b, Htra2, Klk1b11, Pgrmc1, Cd52, Ubl3, Nans, Scd1, Ifi27l2a, Fscn1, Lsm3, Tra2b, Il27ra, Jund, Rnf167, Mt3, Igkc, H3f3b, Gnb2, Cd59a, Perp, Atp5mk,
Eif2s3x, Adipoq, Tuba1b, Ralb, Cd9, Man2b1, Rars1, Rbm3, Dpcd, Rack1, Senp3, Klk1b3, Cnbp, Eid1, Hgs, Gm10845, Rnasek, Cirbp, Gadd45a, BC026585, Erh, Ccni, Wnt4, Taldo1, Mgll,
Cryl1, Shisa5, Slc25a1, Acly, Bglap2, Vmp1, Laptm4a, St6galnac2, Timp3, Icam1, Cox7a2, Tagln, Rell1, Gpx3, B4galnt1, Gtf2a2, Serp1, Irf9, Lamc2, Klk1, Cox6a1, Etv4, Sqstm1, Ndfip1, Cyp2e1,
Ier2, Snrpb, Gnai3, Rsph1, Rps17, Ap1s1, Mt2, Srsf2, Eif4a1, Pttg1ip, Dsp, Actg1, Anxa11, Tmed7, Ly6d, Birc3, Tgif1, Ca3, Hp, Rps15a, Vasp, Ier3, Dnaaf10, Uqcrq, Sdhc,
Sprr2e, Eif4a2, Klk1b21, Psma2, Cldn3, Calm2, Mucl2, Abracl, Rpl37a, Gm7367, Ppp1cb, Tef, Muc13, Csnk1a1, Fyttd1, Gabarap, Fdft1, Thrsp, Eif4a3, Fos, Ckb, Clptm1l, Papss1, Lpp, Aifm1,
Zfand5, Hcn2, Gng5, Hif1a, Slc35b2, Bud31, Dnaja1, Csf1, Sar1a, Tgfb2, Sbds, Ahcyl1, Cript, Gsk3a, Ywhaz, Gm9222, Anp32b, Hsd11b1, App, Btg2, Jun, Itgb1, Anxa1, Pptc7, Tob1,
Eif3j1, Pcdha12, Gm9292, Cldn4, Atf4, Med22, Stoml2, Rps24, Mtv43, Vamp8, Vps54, Uqcrc2, Prkar1a, Prdx3, Nop53, Pip, Rela, Trav9d-3, Rpl7, Pdha1, Ngf, Iars1, Slc25a17, Klk1b5, Rhou,
Arhgap45, Sat1, Egf, Hdgf, Unc13b, Klk1b22, Mfge8, Pcgf2, Arf1, Ube2v1, Klf6, Eif1b, Eif5, Rnf145, Csde1, Jchain, Dbi, Cox7b, Tnfaip3, Ndufs1, Igha, Tagln2, Slc12a2, Cd164, Marchf5,
Tmed3, Mcfd2, Gm10221, Rps27rt, Tm9sf2, Sec11a, Sdhd, Jak1, Rnaset2a, Nfe2l1, Slc1a4, Cog6, Prmt2ip, Lpl, Crisp3, Nop10, Hsd17b4, Dusp1, Nudt4, Uba5, Pcid2, Rhob, Rnf181, Sgk1, Atp1b3,
Ech1

Down-regulated or lower (249):
Hbb-b2, Mlph, Gne, Gm7592, Ltbr, Hmgcl, Igk, Ighg1, Rpl23a, Rpl19, Ube2h, Copa, Cyb5r3, Ly6c1, Myh4, Atp2a3, Rplp1, Anxa2, Pvalb, Sft2d1, H2-T22, H2-Q7, Gm6570, Slc35h1, Fth1,
Laptm5, Ak1, Micos13, Creld2, GM20341, Hbb-b1, Inpp5k, Fastk, Gm11353, Adcy6, Agt, Ergic1, Nfib, Amy1, Copz2, Ca6, Abcd3, Echs1, Rabac1, Rab3d, Psap, H1f2, Ppa1, Igkv4-55, Igkv16-104,
Creb3l1, Ubb, Serpinh1, Dynlt1a, Dnase1, Bcat2, Krt86, Ssr3, Rpl41, Ctsl, Fmc1, Glycam1, Slc50a1, Mup5, Myl12b, Eef2, Kcnk1, Six2, H3c14, Rpl8, H2ac6, Eef1d, Inmt, Ca12, Rps5,
Tg, Prp2, Tle5, Vps29, Ltf, Npdc1, Igkv4-91, Igkv6-23, Atp2a1, Rps28, Rpl37, Igkv4-58, Myl1, Grb7, Yif1a, Rps10, Ctss, Xbp1, Hk1, Tcn2, Elob, Pura, Ighg, Tmem176a, Idh2,
Chia1, Rps26, Ighg2b, Mup3, Igkv6-15, Nfix, Actb, Ptms, H2-K2, Rplp0, H2-Q2, Banf1, Pigr, Ifitm3, Bpifa2, Cox6a2, Apoe, Fhl1, Gapdh, Myoz1, Mdh2, Rpl6, Txn1, G6pc3, Plac8,
Acta1, Hsp90ab1, Phyh, Pygm, Actn3, B2m, Rpl10, Fkbp11, Ceacam1, Slc25a39, Cd24a, Rpl36, Prom1, Etv1, Dap, Stard10, Edf1, Tspan7, Rpl34, Tomm34, Eif4ebp2, Prol1, Lgals1, Tmem230, Rpl28,
Igkv4-71, Pgam2, Chchd10, Uqcrh, Ftl1-ps2, Slc25a4, Rps7, Sgta, Acss1, Jtb, Igkv4-59, Crisp1, Nupr1, St3gal1, St3gal4, Gm2a, Cd74, Eef1a2, H2-Aa, Dynll2, Dnajc10, Ndufv3, Cyp2f2, Scd2, Eno3,
H19, Znhit2, Krtcap2, Ighv1-74, H2-Q8, Ifi27, Arpc4, Chtf8, Igkv4-68, Hint1, Oat, Smr3a, Pglyrp1, Calm1, Atp13a2, Rps23, H2-K1, Srpra, Rere, H2af-ps2, H2bc4, Rps3, Igk-V1, Ggh, Rpl27a,
Ccl9, Dynll1, Aass, Aamp, Actc1, 2210419D22Rik, Psmd7, Igkv4-70, Sec31a, Myh1, Ncbp2as2, Cd79a, Pth, Gsn, Ccr6, Ap5s1, Tmem176b, Gcdh, Dpm3, Kdelr1, Sprr2j-ps, Igkv4-72, Mup4, Hsp90b1, Cpd,
Tubb5, Ndufb9, Cmpk1, Cldn8, Sec61a1, Plk3, Tnnt3, Dcn, Lyz2, LOC100503923, Atp1a1, Rhoq, S100a6, Tmem97, H2-D1, LOC100045292, Ginm1, Aup1, Casq1, Scgb1a1, Pnliprp1, Sec13, Calca, Phlda1

Gene list: Atm KO mouse GSE2118 sample 2724
Study: GSE2118
